Organism: Mus musculus
Source: Enrichr library Gene Perturbations from GEO
Set type: genes differentially expressed after knockdown, knockout, mutation or overexpression of the named gene
Resource: http://www.ncbi.nlm.nih.gov/geo/

Up-regulated or higher (357):
4930467D21Rik, 4930581F22Rik, 4933408A14Rik, 5330437M03Rik, Grp, 5730416F02Rik, 9330159F19Rik, 9530018H14Rik, A630072M18Rik, Abhd17c, Abra, Acot10, Acot9, Actc1, Actl7b, Actr3, Adgrf1, Adgrf5, Afap1l2, AI854703, Ajap1, Akr1d1, Aldh1a2, Amfr, Ang,
Ang2, Ang4, Ang3, Angptl7, Ankrd10, Ankrd53, Ano1, Antxr1, Anxa1, Anxa13, Apobec1, Apobec4, Apod, Aqp4, Aqp8, Areg, Arhgap6, Arl11, Art3, Asb2, Aspn, Atp2b2, BC089597, Bhmt2, Bmp8b,
C1qtnf2, C1qtnf7, Calcb, Cald1, Calhm5, Capg, Capn2, Capn9, Casp12, Casp4, Casq2, Cavin2, Ccdc71l, Ccl8, Ccn2, Ccng2, Cd200, Cd8b1, Cdc42ep3, Ces1c, Chac1, Chp2, Chrdl2, Chst13, Cilp,
Clca1, Clca2, Clca4a, Clec3b, Clec4a3, Clmp, Clps, Cnn1, Col5a2, Colec10, Cpe, Crabp2, Cripto, Crisp3, Csrp1, Ctnnd2, Ctse, Ctsk, Cxcl14, Cyp26b1, Ddr2, Defa23, Dennd11, Dhrs9, Dipk2b,
Dkk2, Dner, Duoxa2, Dusp6, E2f2, Eeig2, Egln3, Egr1, Emp1, Errfi1, Evi2a, F2r, Fam209, Fbln1, Fbln2, Fcgbp, Fermt2, Fgf7, Fhl1, Fibin, Filip1l, Fkbp7, Foxf2, Frmd3, Frzb,
Fstl1, Fxyd6, Gadd45g, Galnt16, Gbp2, Gem, Glipr1, Gm5547, Gml, Gpatch1, Gpr141, Gprc5a, Grem1, Grpr, Gsdmc, Gsdmc2, Gsdmc3, Gsdmcl-ps, Gypc, H2ab1, Hif1a, Hoxa10, Hoxa11, Hoxa13, Hoxb13,
Hs3st1, Hsd11b1, Hsp90aa1, Hspa5, Hspb1, Id4, Ifit1bl1, Igfbp2, Igh-V10, Igh-V7183, Igh-VJ558, Igh-VX24, Ighv1-19, Ighv1-47, Ighv5-17, Igk-V21, Igkv1-117, Igkv10-96, Igkv14-111, Igkv4-53, Igkv4-55, Igkv4-59, Igkv4-72, Igkv4-91, Igkv6-14,
Igkv6-20, Iglc3, Iglv1, Igtp, Iigp1, Il17d, Il1rl1, Insl5, Isg15, Isl2, Itln1, Itm2a, Jchain, Kcne4, Kcng4, Kcns3, Kctd1, Kdm1b, Klf6, Krt17, Krtap21-1, Ldlrad4, LOC238440, Lox, Lrmda,
Lrrc3, Lum, Ly6d, Ly6m, Lypd2, Man1c1, Mfap4, Mical1, Mmp3, Mmrn2, Mptx1, Mrc1, Mst1, Mug7-ps, Mustn1, Myh11, Myl9, Myo18b, Nalf1, Necab1, Nid1, Nlrp9b, Nmu, Noct, Nt5e,
Nxpe4, Ogn, Oma1, Or4k52, Or52l1, Orm3, Pamr1, Pbp2, Pcdh20, Pdia4, Pdzrn3, Phlda1, Pid1, Pkia, Pla1a, Pla2g4c, Pla2g5, Plcd3, Pln, Pnck, Pnliprp1, Pnliprp2, Pou2af1, Ppic, Ppm1j,
Pramel25, Prcc, Prdm6, Prkacb, Prl2a1, Prr5l, Prss23, Ptn, Pmp22, Pym1, Qpct, Rab23, Rab32, Rad54b, Rbpms2, Retnlb, Rexo2, Rgs1, Rgs5, Rhoj, Rnf148, Rnf183, Rp2, Rprm, Saa1,
Saa2, Saxo5, Scin, Scx, Sdf2l1, Sel1l3, Sgca, Slc16a1, Slc16a3, Slc1a1, Slc25a4, Slc27a6, Slc43a3, Slfn4, Slit1, Slitrk6, Smarcc2, Smim18, Sntg2, Spats2l, Spink1, Spink4, Spon2, Sprr2a1, Sprr2h,
Sprr2j-ps, Spta1, Srd5a2, Srgn, Sspn, St3gal1, St3gal4, St3gal6, Stfa3, Stk25, Stra6, Stum, Stxbp1, Sulf2, Sval1, Sycn, Synm, Synpo2, Tagln, Tcf7l1, Tent5c, Tg, Tgfb3, Thbs2, Thbs4,
Timm10b, Timp3, Tm4sf1, Tnfrsf17, Tnip3, Tomm70a, Tpm1, Tpm2, Trib2, Trim12a, Trim15, Trim30a, Trim55, Trnp1, Trpv3, Trpv6, Tspan2, Ttll7, Tuba3a, Tubgcp4, Ugt2b1, Usp18, Vmn1r21, Vtn, Vwa5b1,
Wee2, Wfdc6a, Yipf5, Zcchc24, Zeb1, Zfp521, Zfyve28

Down-regulated or lower (242):
Mrap, Enpep, A030001D20Rik, Trarg1, Cidec, Sod1, Exoc3l4, Slc7a9, Cubn, A530016L24Rik, Homer3, Ntrk2, Cyp4b1, Apoc1, SIGLEC5, Slc5a8, Ces1g, Fscn3, Acot6, Hba-a1, Vmn1r81, Slc7a10, Amy1, D930021H04Rik, Retn,
Ces1f, Ces2a, Pon1, Or5p63, 6030442H21Rik, Or6n2, 4633401B06Rik, Cyp2d26, Thrsp, Ccnj, Med4, Adamts4, Gdpd2, Neu1, Slc46a3, Cd300lf, Ambp, Cfd, Smim5, Ces1d, Lrfn4, Nrg4, Ubtf, Angptl4, 1700049J03Rik,
Prh1, Wfdc18, Plin1, Acot1, Tmem35a, Fxyd3, Phospho1, Ace2, Ighv6-6, Pou2af2, Mt2, Fabp1, Reg1, Cldn2, Abcg5, Cyp2e1, Ndufs1, Or4a68, 4930481A15Rik, S100g, Mfng, Serpinf2, Prl8a8, Nkx2-2, Edn2,
Pp2d1, Limd2, Or5w20, Sft2d1, Sis, Xylt1, Acot13, Hp, Srrm2, Zfp804a, Cntnap3, Gm4724, Scd1, Nat8f5, Plscr1l1, Gm14496, Or8h7, Creb3l3, Slc2a5, Cyp3a44, Arg2, Or6c74, Gkn3, Cd7, Mid1,
Fbp1, Gata4, Nek5, Pbld1, Defb37, 6030487A22Rik, Rpusd4, Abcb1a, Nr2e3, Fabp4, Chga, Cfap57, 1700026N04Rik, Unkl, Hkdc1, Osr2, Hba-a2, Adck5, Pif1, Hadh, Lpl, Hck, Tmbim4, Hoxb7, Reg3a,
Cpb2, Acot2, Ms4a5, Hbb-bt, Slc10a2, Sla2, 2410006F04Rik, 1700066C05Rik, Slc30a10, Gsta3, Unc93a, Ugt1a1, Asb4, Lmtk3, Grin2d, Klra21, Gabrd, Vmn1r46, Acad10, Nme1, Lrrc71, Ca3, Cit, Adipoq, 5830409B07Rik,
Pdzd9, Atp7b, Pax4, Spint2, P2rx2, Slc35e3, Tbc1d16, Cfap144, Antkmt, Pced1b, Reg3g, Alas2, Tff2, Hoxb6, Nat8l, Eme1, H2-T13, Slc22a4, Zswim7, Amn, Btnl1, Hoxc4, 4930535E02Rik, Tgm4, Reg3b,
Tzmp1, Adi1, Armc12, Fam43a, Cyp3a16, Ccn3, Reg2, Nodal, Cyp1a1, Hoxb5, 9330168O09Rik, A830091E24, Cd1d1, C530007A02Rik, C530043A13Rik, Tmem213, Ido1, Glb1l2, D630004D15RIK, C530043K16Rik, Ahsa2, Mnx1, Prxl2b, H2ax, Smoc1,
Vnn1, Rph3al, Zfp239, 5730521K06Rik, Per3, Aldh1a1, Slc2a6, Slc5a2, Gstp1, Vmn1r76, Uroc1, Art2a, Acad12, Whrn, Or2h2, Cyct, Wipf3, Paqr5, Banp, Map3k15, Tmem267, Slc51a, Cyp3a41a, Slc16a9, Gpd1,
Ggt1, Syt6, C730002L08Rik, Sowaha, Cfap276, Cyp3a25, Aqp1, Cndp2, Prap1, Or11g2, Nts, Acsf2, Rorc, Cd96, Slc6a4, Pcsk4, Fmo5

Gene list: Runx1 KO mouse GSE34292 sample 2397
Study: GSE34292
